Perturbed factor: MYC (DataSet_03_181)
Species: Homo sapiens
Database: KnockTF
Method: differential expression after knockdown or knockout of a transcription factor or cofactor; direction is not given

Most changed genes, in the source's order (500):
LTB, DUSP5, SGK1, MYC, CD79B, TFEC, NCF1, S100A4, IL2RG, SRM, TRIP13, PIM2, PEG10, NPM3, SPIB, CCR7, LIMD2, CD72, SLC7A5, APOBEC3B, BIRC3, CD37, GPD1L, TRIM22, FABP5,
FCGBP, CD83, IFRD2, UAP1, DNAJC12, PFDN2, POLR3G, BCAT1, TNFAIP3, DVL1, DFFA, CD52, ATP13A3, RPIA, FKBP11, ZBTB32, TMEM126B, CTSH, GMFG, STRA13, VPREB3, ANKRD27, HLA-B, CDKN2C, BTG2,
SLC39A6, HLA-DMA, GABARAP, SDCBP, TRAP1, PODXL, NPTN, TK1, SAT1, SKP2, PTPRCAP, SIT1, TRAF1, SYNGR3, DDX21, FGR, PFKM, ARL6IP1, SLC30A1, ALDH18A1, NDFIP1, MRPS17, SLC27A5, PSAT1, RACGAP1,
GPSM3, RCC1, PBXIP1, GNAI2, LRP10, PSRC1, BLMH, RIDA, TCIRG1, NDC80, IL10RA, BAG2, POLR2F, NAMPT, YPEL5, EFHD2, FAM111A, TFB2M, DHRS11, NECAP2, SLC25A32, DPYD, NFKBIA, LAPTM5, G6PD,
TMEM147, ITGB2, TRAF4, POLD4, NAA10, RABEPK, DDB2, ATOX1, PUM3, ZWINT, QPRT, ASNS, HLA-DOB, BCL2A1, IRF7, PIM1, RGS13, EVI2B, RPP40, DDN, NMD3, RPRD1A, SYBU, NIP7, SH3TC1,
SHCBP1, MRTO4, KPNA3, PHB1, SCD, NOLC1, HLA-E, LY86, NDUFB1, HLA-DRA, MYL6, CEBPB, TTLL12, WASHC3, PUS1, LRFN4, SLCO4A1, SH3BGRL3, CIB1, TAP1, MXI1, BASP1, LSP1, SNRPF, ZNF593,
CCDC6, HSPE1, NHP2, DNAJC2, TSC22D1, IGLL3P, MRPS2, MRPL4, TIMM13, NOL6, PELI1, FAM13B, ORMDL2, HEATR1, WDR3, ABCA7, CLEC4E, CYP39A1, GLO1, ODC1, VEZF1, PES1, ACADM, ABCC4, PSMG1,
RRP9, IMPDH1, ALOX5AP, PPIH, PSMB9, AMMECR1, CD79A, TYK2, HCP5, LY96, ZNF268, INHBE, TSLIG3A, CBS, STOML2, BANK1, ISCA1, ATP2A3, ACLY, PRDX6, SSB, SIGMAR1, OAS1, RB1, MYB,
NSMCE4A, TBC1D9, HLA-A, FGFR4, SRI, ZFP36L2, MAP4K5, ME2, GRHPR, SSR1, HLA-C, CAPNS1, EPRS1, FKBP4, TOP2A, RUVBL2, SQSTM1, CDC25B, TOMM34, TRIB1, DDX19A, BAZ2B, PKD2, CD151, SLC43A1,
UCHL3, IRS1, SASH3, RELB, NMU, SLAMF1, USP9Y, LTA, TNIP1, BCS1L, BAGE, WDR46, CD74, CD69, GORASP1, UBE2Z, PRMT5, TNS3, IARS2, DCAF6, ZNF672, TMEM33, TESC, GUF1, PAM16,
GAR1, FASTKD3, SLC2A6, THAP4, CDCA3, FCMR, CAPN1, LGALS3BP, IDH1, EIF4A3, PWP1, CDK2AP1, ADSL, HCLS1, RHOG, PPIP5K2, PRPS2, DLGAP5, HLA-DMB, GPR137B, TMEM186, CDK8, CENPE, CRIP1, DDX18,
ADAMDEC1, KIF14, SETMAR, PRKCB, DNAJC3, PDIA3, GARS1, UCP2, LONP1, WBP2, NT5C2, CYTH2, RGS16, DEAF1, TM4SF4, TCL1A, TLR1, HLA-G, TRIM5, CCDC69, ABHD3, TRANK1, SACS, KIF3A, DUSP7,
HOXA1, CLK1, HIRA, HLA-J, HACD3, EVL, RSL24D1, PPDPF, CDC42SE1, NAGK, NOL8, MICAL1, CARHSP1, LZTFL1, C1RL, ZCCHC2, PRR5, MRPS22, PRMT7, PRR7, AICDA, ZNF669, COTL1, FCRL2, KIF18A,
CSRNP2, DENR, CLEC7A, UBL4A, SDHAF3, PSAP, BTG1, RUVBL1, ABCE1, TLN1, NFKBIE, ACD, FMNL1, UTP20, METAP1, MDN1, NME4, SP3, COL9A2, PRC1, MID1IP1, HJURP, ASB13, ACTR3B, CCDC59,
HSPA14, EBI3, MXD3, HLA-F, CD40, MCM4, NOL7, HLA-DQB1, EFR3A, HSPD1, SSRP1, TFDP2, SLC2A5, XPO6, PPP1R16B, MRS2, CASP8, IPO7, ETF1, CTSS, PA2G4, RALGDS, NOAZFP, SLC43A3, CALHM2,
SCAMP1, NUFIP1, CDV3, PTP4A1, EIF1AX, GALNT1, NUCLEOLIN, ACADVL, SLC3A2, ANXA6, COX8A, ILK, OGDH, IFITM2, TSG101, HDAC2, CD55, PLIN3, PYCR1, NUP93, NAE1, BAG1, SNRPB2, TRIM26, RGS1,
C5orf15, BMS1, UNC119, STX5, FKBP2, CD53, EIF3B, NDUFB5, GADD45A, ZNF217, TESK1, FKBP5, RPS6KA5, RCBTB2, TCFL5, CARD8, DDX10, RPH3A, SCO2, BCL10, SPI1, FTSJ1, ACAT1, PALS2, HPCAL1,
CD27, NALF2, RYR3, CD19, NUP155, SOX21, SERINC1, ARPC3, PSMB8, RGL2, PRKD2, PWP2, PPAT, ARHGEF6, MINPP1, NTHL1, RIT1, CALCOCO2, GTF2I, SMAD1, MYH9, YARS1, TXLNA, CARM1, CDC34,
SCRIB, SLC5A3, FANCI, SRRD, SUMO4, KLK1, OR7E37P, CDC50A, SSR3, BZW2, LARS1, PPA1, RNASET2, COMMD3, WDR11, ASF1B, CARS2, KIF4A, CERK, WDR12, RBM28, NCAPG, VPS28, SDF2L1, POLR3K,
GMIP, REPIN1, C1orf35, MMRN2, ZDHHC14, PRR11, RBFA, VASH2, USP25, PLA2G12A, BNIP3L, E2F5, USP3, SEH1L, PMM1, GNG11, HIVEP1, MMP12, GPR183, ZFHX3, OR7E24, KCTD3, SPATA20, NOTCH1, DTWD1
